Organism: Homo sapiens
Source: Enrichr library LINCS L1000 Chem Pert
Set type: genes differentially expressed after treatment with a drug or compound
Resource: https://clue.io/

Up-regulated or higher (74):
- ABCG1 (ATP binding cassette subfamily G member 1)
- ABR (ABR activator of RhoGEF and GTPase)
- ACTG1 (actin gamma 1)
- ACTL7A (actin like 7A)
- AFF1 (ALF transcription elongation factor 1)
- AGRN (agrin)
- ALG12 (ALG12 alpha-1,6-mannosyltransferase)
- ANXA2P2 (annexin A2 pseudogene 2)
- ARL4C (ARF like GTPase 4C)
- ASPH (aspartate beta-hydroxylase)
- ATXN10 (ataxin 10)
- BEX4 (brain expressed X-linked 4)
- CCDC25 (coiled-coil domain containing 25)
- CD3E (CD3 epsilon subunit of T-cell receptor complex)
- CEBPZ (CCAAT enhancer binding protein zeta)
- CRK (CRK proto-oncogene, adaptor protein)
- CXCR5 (C-X-C motif chemokine receptor 5)
- CYP2E1 (cytochrome P450 family 2 subfamily E member 1)
- DCAF11 (DDB1 and CUL4 associated factor 11)
- DICER1 (dicer 1, ribonuclease III)
- DUT (deoxyuridine triphosphatase)
- EPB41L1 (erythrocyte membrane protein band 4.1 like 1)
- EZH2 (enhancer of zeste 2 polycomb repressive complex 2 subunit)
- FASTKD1 (FASTK mitochondrial RNA regulator 1)
- GABPB1 (GA binding protein transcription factor subunit beta 1)
- HTR5A (5-hydroxytryptamine receptor 5A)
- HUNK (hormonally up-regulated Neu-associated kinase)
- HUS1 (HUS1 checkpoint clamp component)
- ID4 (inhibitor of DNA binding 4)
- IFT74 (intraflagellar transport 74)
- IGF2BP2 (insulin like growth factor 2 mRNA binding protein 2)
- IGFALS (insulin like growth factor binding protein acid labile subunit)
- INF2 (inverted formin 2)
- ING1 (inhibitor of growth family member 1)
- INSL3 (insulin like 3)
- KAT8 (lysine acetyltransferase 8)
- KIAA0509
- KIF18B (kinesin family member 18B)
- KLHL26 (kelch like family member 26)
- LDLRAP1 (low density lipoprotein receptor adaptor protein 1)
- LOX (lysyl oxidase)
- LRP3 (LDL receptor related protein 3)
- MBD3 (methyl-CpG binding domain protein 3)
- MEAK7 (MTOR associated protein MEAK7)
- MLEC (malectin)
- MYCBP2 (MYC binding protein 2)
- NALF2 (NALCN channel auxiliary factor 2)
- NPAS2 (neuronal PAS domain protein 2)
- NPEPL1 (aminopeptidase like 1)
- NR0B1 (nuclear receptor subfamily 0 group B member 1)
- NR0B2 (nuclear receptor subfamily 0 group B member 2)
- NTRK3 (neurotrophic receptor tyrosine kinase 3)
- OGDH (oxoglutarate dehydrogenase)
- P2RY2 (purinergic receptor P2Y2)
- PARD3 (par-3 family cell polarity regulator)
- PATJ (PATJ crumbs cell polarity complex component)
- PHC1 (polyhomeotic homolog 1)
- PPP1R14B (protein phosphatase 1 regulatory inhibitor subunit 14B)
- PRKAR1A (protein kinase cAMP-dependent type I regulatory subunit alpha)
- PRPF18 (pre-mRNA processing factor 18)
- PRR14 (proline rich 14)
- PYY (peptide YY)
- RASGRP2 (RAS guanyl releasing protein 2)
- REEP4 (receptor accessory protein 4)
- RPA1 (replication protein A1)
- RREB1 (ras responsive element binding protein 1)
- SIGLEC8 (sialic acid binding Ig like lectin 8)
- TAF4 (TATA-box binding protein associated factor 4)
- TBC1D1 (TBC1 domain family member 1)
- TCF21 (transcription factor 21)
- TM9SF2 (transmembrane 9 superfamily member 2)
- TMEM109 (transmembrane protein 109)
- TRPM3 (transient receptor potential cation channel subfamily M member 3)
- ZNF148 (zinc finger protein 148)

Down-regulated or lower (46):
ACTL8, ACYP2, ADAMTS2, ADD3, AHNAK, ANGPT2, AP3D1, APOOL, ATG9A, ATXN7L1, BABAM2, BMP2K, CASP10, CCND3, CD86, CEP104, CGGBP1, CIB2, CRB1, CREB3L1, CSF2RA, CSNK1G1, CYP1A1, DHRS12, DNPH1,
DOK4, EIF3M, ERAP1, FBXO11, FGFR2, FKBP4, FOS, GATD3, GOSR1, GP9, HRK, NET1, NMT1, NRG1, OPLAH, PLEKHM1, PPIG, RPL31, RPS16, TFDP1, VIPAS39

Gene list: CPC007 MCF7 6H-ncgc00012588-02-10.0
